fluticasone-4011
Homo sapiens, Harmonizome dataset CMAP Signatures of Differentially Expressed Genes for Small Molecules

Set type: small molecule perturbation
Association: gene-small molecule associations by differential expression of gene following small molecule perturbation
Measurement: gene expression by microarray

Increased expression (100):
- ABCC2 (ATP binding cassette subfamily C member 2)
- ACADS (acyl-CoA dehydrogenase short chain)
- ACSM3 (acyl-CoA synthetase medium chain family member 3)
- AKR1D1 (aldo-keto reductase family 1 member D1)
- ALOXE3 (arachidonate epidermal lipoxygenase 3)
- AOC3 (amine oxidase copper containing 3)
- APOBEC3F (apolipoprotein B mRNA editing enzyme catalytic subunit 3F)
- APPBP2 (amyloid beta precursor protein binding protein 2)
- ATF5 (activating transcription factor 5)
- BLTP1 (bridge-like lipid transfer protein family member 1)
- BMP3 (bone morphogenetic protein 3)
- CASR (calcium sensing receptor)
- CASS4 (Cas scaffold protein family member 4)
- CD33 (CD33 molecule)
- CD6 (CD6 molecule)
- CDH6 (cadherin 6)
- CR1 (complement C3b/C4b receptor 1 (Knops blood group))
- CSF1R (colony stimulating factor 1 receptor)
- CYP2U1 (cytochrome P450 family 2 subfamily U member 1)
- CYP3A5 (cytochrome P450 family 3 subfamily A member 5)
- DTX3 (deltex E3 ubiquitin ligase 3)
- DUSP1 (dual specificity phosphatase 1)
- E2F5 (E2F transcription factor 5)
- EGR1 (early growth response 1)
- ETV1 (ETS variant transcription factor 1)
- EXOG (exo/endonuclease G)
- FAAP100 (FA core complex associated protein 100)
- FETUB (fetuin B)
- FILIP1L (filamin A interacting protein 1 like)
- FKBP5 (FKBP prolyl isomerase 5)
- GAS2 (growth arrest specific 2)
- GJA8 (gap junction protein alpha 8)
- GYPB (glycophorin B (MNS blood group))
- H2AC16 (H2A clustered histone 16)
- HES2 (hes family bHLH transcription factor 2)
- HLF (HLF transcription factor, PAR bZIP family member)
- HTR7 (5-hydroxytryptamine receptor 7)
- IGHA1 (immunoglobulin heavy constant alpha 1)
- IL18R1 (interleukin 18 receptor 1)
- KDELR3 (KDEL endoplasmic reticulum protein retention receptor 3)
- KRT31 (keratin 31)
- MAN2A2 (mannosidase alpha class 2A member 2)
- MME (membrane metalloendopeptidase)
- MPPE1 (metallophosphoesterase 1)
- MRAS (muscle RAS oncogene homolog)
- MT1F (metallothionein 1F)
- MT1HL1 (metallothionein 1H like 1)
- MT1X (metallothionein 1X)
- MTMR3 (myotubularin related protein 3)
- NF1 (neurofibromin 1)
- NME8 (NME/NM23 family member 8)
- NNMT (nicotinamide N-methyltransferase)
- OPA3 (outer mitochondrial membrane lipid metabolism regulator OPA3)
- P2RX7 (purinergic receptor P2X 7)
- P2RY11 (purinergic receptor P2Y11)
- PATZ1 (POZ/BTB and AT hook containing zinc finger 1)
- PBOV1 (prostate and breast cancer overexpressed 1)
- PER1 (period circadian regulator 1)
- PHTF2 (putative homeodomain transcription factor 2)
- PKD2L2 (polycystin 2 like 2, transient receptor potential cation channel)
- PLAT (plasminogen activator, tissue type)
- PLVAP (plasmalemma vesicle associated protein)
- PRAMEF11 (PRAME family member 11)
- PROC (protein C, inactivator of coagulation factors Va and VIIIa)
- PSD4 (pleckstrin and Sec7 domain containing 4)
- PTPRCAP (protein tyrosine phosphatase receptor type C associated protein)
- PTPRR (protein tyrosine phosphatase receptor type R)
- QPCT (glutaminyl-peptide cyclotransferase)
- QTGAL (queuosine-tRNA galactosyltransferase)
- QTMAN (queuosine-tRNA mannosyltransferase)
- R3HDM1 (R3H domain containing 1)
- RASAL2 (RAS protein activator like 2)
- RNGTT (RNA guanylyltransferase and 5'-phosphatase)
- SCNN1A (sodium channel epithelial 1 subunit alpha)
- SIGLEC8 (sialic acid binding Ig like lectin 8)
- SIX3 (SIX homeobox 3)
- SLC25A37 (solute carrier family 25 member 37)
- SLC5A2 (solute carrier family 5 member 2)
- SLC6A6 (solute carrier family 6 member 6)
- SLC9A3 (solute carrier family 9 member A3)
- SNAI2 (snail family transcriptional repressor 2)
- SOS2 (SOS Ras/Rho guanine nucleotide exchange factor 2)
- SOX5 (SRY-box transcription factor 5)
- SRSF5 (serine and arginine rich splicing factor 5)
- ST6GALNAC2 (ST6 N-acetylgalactosaminide alpha-2,6-sialyltransferase 2)
- STATH (statherin)
- TACSTD2 (tumor associated calcium signal transducer 2)
- TADA2A (transcriptional adaptor 2A)
- TLE2 (TLE family member 2, transcriptional corepressor)
- TNNT3 (troponin T3, fast skeletal type)
- TRPC4 (transient receptor potential cation channel subfamily C member 4)
- TSR3 (TSR3 ribosome maturation factor)
- UBE2B (ubiquitin conjugating enzyme E2 B)
- VAMP1 (vesicle associated membrane protein 1)
- VARS1 (valyl-tRNA synthetase 1)
- XYLB (xylulokinase)
- YIPF2 (Yip1 domain family member 2)
- ZNF155 (zinc finger protein 155)
- ZNF334 (zinc finger protein 334)
- ZSWIM1 (zinc finger SWIM-type containing 1)

Decreased expression (98):
- TAOK1 (TAO kinase 1)
- CYP17A1 (cytochrome P450 family 17 subfamily A member 1)
- MYO1E (myosin IE)
- QSER1 (glutamine and serine rich 1)
- ZNF141 (zinc finger protein 141)
- PLD3 (phospholipase D family member 3)
- FUT1 (fucosyltransferase 1 (H blood group))
- EXOC6B (exocyst complex component 6B)
- MCTP2 (multiple C2 and transmembrane domain containing 2)
- PLAU (plasminogen activator, urokinase)
- MBTPS2 (membrane bound transcription factor peptidase, site 2)
- OR7E47P (olfactory receptor family 7 subfamily E member 47 pseudogene)
- TAB1 (TGF-beta activated kinase 1 (MAP3K7) binding protein 1)
- IL12RB1 (interleukin 12 receptor subunit beta 1)
- KDM7A (lysine demethylase 7A)
- CDH7 (cadherin 7)
- ELOA2 (elongin A2)
- RNF126P1 (ring finger protein 126 pseudogene 1)
- CXCL6 (C-X-C motif chemokine ligand 6)
- DNM3 (dynamin 3)
- STAB2 (stabilin 2)
- ACADSB (acyl-CoA dehydrogenase short/branched chain)
- COG4 (component of oligomeric golgi complex 4)
- AOC2 (amine oxidase copper containing 2)
- ARID3A (AT-rich interaction domain 3A)
- DLK2 (delta like non-canonical Notch ligand 2)
- HSPA1L (heat shock protein family A (Hsp70) member 1 like)
- SLC16A10 (solute carrier family 16 member 10)
- PRPH (peripherin)
- MNMIP1 (manchette microtubule inner protein 1)
- ETNK2 (ethanolamine kinase 2)
- SEMA3A (semaphorin 3A)
- OBSCN (obscurin, cytoskeletal calmodulin and titin-interacting RhoGEF)
- NIPAL2 (NIPA like domain containing 2)
- RABL6 (RAB, member RAS oncogene family like 6)
- NPY1R (neuropeptide Y receptor Y1)
- AFF4 (ALF transcription elongation factor 4)
- PSORS1C1 (psoriasis susceptibility 1 candidate 1)
- CPLANE1 (ciliogenesis and planar polarity effector complex subunit 1)
- MLYCD (malonyl-CoA decarboxylase)
- CRMP1 (collapsin response mediator protein 1)
- SLITRK5 (SLIT and NTRK like family member 5)
- ADAMTS1 (ADAM metallopeptidase with thrombospondin type 1 motif 1)
- GUCY1A2 (guanylate cyclase 1 soluble subunit alpha 2)
- FAM186A (family with sequence similarity 186 member A)
- PLPPR4 (phospholipid phosphatase related 4)
- NDRG4 (NDRG family member 4)
- AGMAT (agmatinase (putative))
- IL1B (interleukin 1 beta)
- GNA14 (G protein subunit alpha 14)
- PCOTH (prostate and testis expressed opposite C1QTNF9B and MIPEP)
- ARID3B (AT-rich interaction domain 3B)
- LMTK1 (lemur tail kinase 1)
- ERO1B (endoplasmic reticulum oxidoreductase 1 beta)
- CA9 (carbonic anhydrase 9)
- DDX31 (DEAD-box helicase 31)
- SLC9A5 (solute carrier family 9 member A5)
- KRT86 (keratin 86)
- ZNF268 (zinc finger protein 268)
- GUCY1B2 (guanylate cyclase 1 soluble subunit beta 2 (pseudogene))
- TSPYL2 (TSPY like 2)
- LRRC61 (leucine rich repeat containing 61)
- LOC729164
- IL17RB (interleukin 17 receptor B)
- ELOVL4 (ELOVL fatty acid elongase 4)
- IFI44L (interferon induced protein 44 like)
- NME3 (NME/NM23 nucleoside diphosphate kinase 3)
- CUZD1 (CUB and zona pellucida like domains 1)
- EYA4 (EYA transcriptional coactivator and phosphatase 4)
- CDK3 (cyclin dependent kinase 3)
- PALMD (palmdelphin)
- ZNF528 (zinc finger protein 528)
- ST3GAL5 (ST3 beta-galactoside alpha-2,3-sialyltransferase 5)
- TRIM9 (tripartite motif containing 9)
- ABCA3 (ATP binding cassette subfamily A member 3)
- MAMLD1 (mastermind like domain containing 1)
- MRPL52 (mitochondrial ribosomal protein L52)
- ARMCX4 (armadillo repeat containing X-linked 4)
- NR3C2 (nuclear receptor subfamily 3 group C member 2)
- RPL13P5 (ribosomal protein L13 pseudogene 5)
- PRB3 (proline rich protein BstNI subfamily 3)
- B3GALT4 (beta-1,3-galactosyltransferase 4)
- PCYT2 (phosphate cytidylyltransferase 2, ethanolamine)
- ALKBH4 (alkB homolog 4, lysine demethylase)
- POLL (DNA polymerase lambda)
- DNAJC3 (DnaJ heat shock protein family (Hsp40) member C3)
- PLEKHF1 (pleckstrin homology and FYVE domain containing 1)
- MMP3 (matrix metallopeptidase 3)
- NAALAD2 (N-acetylated alpha-linked acidic dipeptidase 2)
- BST1 (bone marrow stromal cell antigen 1)
- SSTR4 (somatostatin receptor 4)
- CCT6B (chaperonin containing TCP1 subunit 6B)
- CADPS2 (calcium dependent secretion activator 2)
- CLEC2B (C-type lectin domain family 2 member B)
- PLEKHM2 (pleckstrin homology and RUN domain containing M2)
- H2AC18 (H2A clustered histone 18)
- ZNF747 (zinc finger protein 747)
- CLDN15 (claudin 15)
